CPC014 HT29 6H-BRD-A68739437-10.0
Homo sapiens, Enrichr library LINCS L1000 Chem Pert

Set type: genes differentially expressed after treatment with a drug or compound
Resource: https://clue.io/

Up-regulated or higher (23):
- ABL1 (ABL proto-oncogene 1, non-receptor tyrosine kinase)
- APOE (apolipoprotein E)
- ARHGAP28 (Rho GTPase activating protein 28)
- ATF4 (activating transcription factor 4)
- ATXN2L (ataxin 2 like)
- BATF (basic leucine zipper ATF-like transcription factor)
- CA12 (carbonic anhydrase 12)
- CAPZB (capping actin protein of muscle Z-line subunit beta)
- CCND2 (cyclin D2)
- CDK13 (cyclin dependent kinase 13)
- CLCN7 (Cl-/H+ antiporter 7)
- CLEC16A (C-type lectin domain containing 16A)
- CLPX (caseinolytic mitochondrial matrix peptidase chaperone subunit X)
- CSF2RA (colony stimulating factor 2 receptor subunit alpha)
- DSG2 (desmoglein 2)
- EBP (EBP cholestenol delta-isomerase)
- GPLD1 (glycosylphosphatidylinositol specific phospholipase D1)
- HSPH1 (heat shock protein family H (Hsp110) member 1)
- LINC00588 (long independently transcribed non-coding RNA 588)
- NAXD (NAD(P)HX dehydratase)
- NOTCH1 (notch receptor 1)
- TAF6 (TATA-box binding protein associated factor 6)
- USP22 (ubiquitin specific peptidase 22)

Down-regulated or lower (16):
AP1M2 BMAL1 CACNA1I CEP57 CROCC CYP3A43 GDI2 HAVCR1 KNG1 LPGAT1 NQO2 PRPF18 RTN3 SH3BP5 SMNDC1 SUB1
